Organism: Homo sapiens
Source: DSigDB
Evidence: expression signature from Connectivity Map microarrays

Down in MCF7 cells (1):
GINS4

Down in PC3 cells (6):
ATM FAM131A JUN LINC00273 PDIA3 YLPM1

Up in PC3 cells (1):
ANAPC5

Compound: ganciclovir
